CRCGN016_MCF10A.WT.HP_24H:G19
Homo sapiens, Harmonizome dataset Carcinogenome Chemical Perturbation Carcinogenicity Signatures

2-amino-5-nitrothiazole 96.3 um perturbation at 24 h in MCF10A.WT.HP (Carcinogenome)

Set type: small molecule perturbation
Association: gene-small molecule perturbation associations by differential expression of gene following small molecule perturbation
Measurement: gene expression by L1000 assay

Increased expression (26):
SNAP25, HBA1, TBX2, TESK1, EML3, HMOX1, SLC12A5, OCRL, STOML2, STMN2, GABRA1, HBB, WDR5B, CXCL2, ACTL6B, TBC1D12, VSNL1, CDKN1B, ASH1L, HADH, PMFBP1, SAR1B, NQO1, TXNL4B, PLEKHF2,
CADM1

Decreased expression (24):
- GDF15 (growth differentiation factor 15)
- KIF14 (kinesin family member 14)
- RNF167 (ring finger protein 167)
- CCDC86 (coiled-coil domain containing 86)
- MSN (moesin)
- PCCB (propionyl-CoA carboxylase subunit beta)
- TSPAN4 (tetraspanin 4)
- ENOPH1 (enolase-phosphatase 1)
- CD81 (CD81 molecule)
- RBM34 (RNA binding motif protein 34)
- ACAA1 (acetyl-CoA acyltransferase 1)
- RPIA (ribose 5-phosphate isomerase A)
- PPP2R5E (protein phosphatase 2 regulatory subunit B'epsilon)
- PIK3C2B (phosphatidylinositol-4-phosphate 3-kinase catalytic subunit type 2 beta)
- JMJD6 (jumonji domain containing 6, arginine demethylase and lysine hydroxylase)
- TNIP1 (TNFAIP3 interacting protein 1)
- S100A8 (S100 calcium binding protein A8)
- ERP29 (endoplasmic reticulum protein 29)
- FSTL1 (follistatin like 1)
- USP11 (ubiquitin specific peptidase 11)
- HMG20B (high mobility group 20B)
- NUDC (nuclear distribution C, dynein complex regulator)
- CRTAP (cartilage associated protein)
- PUF60 (poly(U) binding splicing factor 60)
